BRD-K33720394_(S)-1,1-dimethyl-2,3,4,9-tetrahydro-1H-pyrido[3,4-b]indole-3-carboxylic acid JAS07_00S_A375_6.0_h_10.0_um
Homo sapiens, Harmonizome dataset LINCS L1000 CMAP Signatures of Differentially Expressed Genes for Small Molecules

Set type: small molecule perturbation
Association: gene-small molecule associations by differential expression of gene following small molecule perturbation
Measurement: gene expression by L1000 assay

Increased expression (102):
- 1060P11.3
- AAMDC (adipogenesis associated Mth938 domain containing)
- ACTG2 (actin gamma 2, smooth muscle)
- AGT (angiotensinogen)
- AKR1B10 (aldo-keto reductase family 1 member B10)
- ALOX5 (arachidonate 5-lipoxygenase)
- ARHGAP29 (Rho GTPase activating protein 29)
- ARID5B (AT-rich interaction domain 5B)
- ASRGL1 (asparaginase and isoaspartyl peptidase 1)
- ASS1 (argininosuccinate synthase 1)
- ATP1B1 (ATPase Na+/K+ transporting subunit beta 1)
- ATP6V1D (ATPase H+ transporting V1 subunit D)
- BST2 (bone marrow stromal cell antigen 2)
- BZW2 (basic leucine zipper and W2 domains 2)
- C14orf132 (chromosome 14 open reading frame 132)
- CALM1 (calmodulin 1)
- CASP7 (caspase 7)
- CCNG2 (cyclin G2)
- CD55 (CD55 molecule (Cromer blood group))
- CDH1 (cadherin 1)
- CDKN1C (cyclin dependent kinase inhibitor 1C)
- CEACAM5 (CEA cell adhesion molecule 5)
- CFD (complement factor D)
- CORO1A (coronin 1A)
- CPD (carboxypeptidase D)
- CX3CR1 (C-X3-C motif chemokine receptor 1)
- CYB5R1 (cytochrome b5 reductase 1)
- CYFIP2 (cytoplasmic FMR1 interacting protein 2)
- DES (desmin)
- DNAJB1 (DnaJ heat shock protein family (Hsp40) member B1)
- DSTN (destrin, actin depolymerizing factor)
- DYRK3 (dual specificity tyrosine phosphorylation regulated kinase 3)
- EFHD1 (EF-hand domain family member D1)
- EIF5A (eukaryotic translation initiation factor 5A)
- F2RL1 (F2R like trypsin receptor 1)
- FOLR1 (folate receptor alpha)
- FOXO4 (forkhead box O4)
- G0S2 (G0/G1 switch 2)
- G6PD (glucose-6-phosphate dehydrogenase)
- GALNT10 (polypeptide N-acetylgalactosaminyltransferase 10)
- GEM (GTP binding protein overexpressed in skeletal muscle)
- GLRX (glutaredoxin)
- GNAI2 (G protein subunit alpha i2)
- GPD1L (glycerol-3-phosphate dehydrogenase 1 like)
- GPX3 (glutathione peroxidase 3)
- GSN (gelsolin)
- HEBP1 (heme binding protein 1)
- HOOK2 (hook microtubule tethering protein 2)
- HPGD (15-hydroxyprostaglandin dehydrogenase)
- HSPA1A (heat shock protein family A (Hsp70) member 1A)
- IFI6 (interferon alpha inducible protein 6)
- IMPA2 (inositol monophosphatase 2)
- ISG15 (ISG15 ubiquitin like modifier)
- LIPA (lipase A, lysosomal acid type)
- LPIN1 (lipin 1)
- MAN2B1 (mannosidase alpha class 2B member 1)
- MAOB (monoamine oxidase B)
- MAP1B (microtubule associated protein 1B)
- MGP (matrix Gla protein)
- MGST3 (microsomal glutathione S-transferase 3)
- MICAL1 (microtubule associated monooxygenase, calponin and LIM domain containing 1)
- MLF1 (myeloid leukemia factor 1)
- MMD (monocyte to macrophage differentiation associated)
- MTUS1 (microtubule associated scaffold protein 1)
- MVP (major vault protein)
- MX1 (MX dynamin like GTPase 1)
- NIT1 (nitrilase 1)
- NME7 (NME/NM23 family member 7)
- NTS (neurotensin)
- OPN3 (opsin 3)
- PLA2G15 (phospholipase A2 group XV)
- PLA2G2A (phospholipase A2 group IIA)
- PLAAT3 (phospholipase A and acyltransferase 3)
- PLCB3 (phospholipase C beta 3)
- PRKAR2B (protein kinase cAMP-dependent type II regulatory subunit beta)
- PTGDS (prostaglandin D2 synthase)
- RTN3 (reticulon 3)
- RUBCNL (rubicon like autophagy enhancer)
- SCPEP1 (serine carboxypeptidase 1)
- SERPINB6 (serpin family B member 6)
- SERPINB9 (serpin family B member 9)
- SIGIRR (single Ig and TIR domain containing)
- SLC1A1 (solute carrier family 1 member 1)
- SLC1A4 (solute carrier family 1 member 4)
- SLC2A6 (solute carrier family 2 member 6)
- SLC46A3 (solute carrier family 46 member 3)
- SORBS1 (sorbin and SH3 domain containing 1)
- SSBP2 (single stranded DNA binding protein 2)
- SST (somatostatin)
- ST3GAL5 (ST3 beta-galactoside alpha-2,3-sialyltransferase 5)
- STX1A (syntaxin 1A)
- TLE1 (TLE family member 1, transcriptional corepressor)
- TM7SF2 (transmembrane 7 superfamily member 2)
- TMSB15A (thymosin beta 15A)
- TPM2 (tropomyosin 2)
- TSPAN13 (tetraspanin 13)
- TUBA1A (tubulin alpha 1a)
- TUBB2A (tubulin beta 2A class IIa)
- UCP2 (uncoupling protein 2)
- WDTC1 (WD and tetratricopeptide repeats 1)
- ZBTB18 (zinc finger and BTB domain containing 18)
- ZSCAN18 (zinc finger and SCAN domain containing 18)

Decreased expression (59):
- DDX21 (DExD-box helicase 21)
- KRT5 (keratin 5)
- OGFOD3 (2-oxoglutarate and iron dependent oxygenase domain containing 3)
- RRM2 (ribonucleotide reductase regulatory subunit M2)
- RGS1 (regulator of G protein signaling 1)
- FXYD3 (FXYD domain containing ion transport regulator 3)
- RSL1D1 (ribosomal L1 domain containing 1)
- CCND2 (cyclin D2)
- ALDH5A1 (aldehyde dehydrogenase 5 family member A1)
- H2BC8 (H2B clustered histone 8)
- AKAP8 (A-kinase anchoring protein 8)
- THBS1 (thrombospondin 1)
- TLCD3A (TLC domain containing 3A)
- SLC16A1 (solute carrier family 16 member 1)
- VCAN (versican)
- DKK1 (dickkopf Wnt signaling pathway inhibitor 1)
- MRTO4 (MRT4 homolog, ribosome maturation factor)
- KRT6B (keratin 6B)
- CCND1 (cyclin D1)
- HMGA2 (high mobility group AT-hook 2)
- BMAL2 (basic helix-loop-helix ARNT like 2)
- PMM2 (phosphomannomutase 2)
- COMT (catechol-O-methyltransferase)
- ELANE (elastase, neutrophil expressed)
- CBFB (core-binding factor subunit beta)
- PTPRZ1 (protein tyrosine phosphatase receptor type Z1)
- SCRN1 (secernin 1)
- KIF18B (kinesin family member 18B)
- TSR1 (TSR1 ribosome maturation factor)
- SYNCRIP (synaptotagmin binding cytoplasmic RNA interacting protein)
- HERPUD1 (homocysteine inducible ER protein with ubiquitin like domain 1)
- ATF5 (activating transcription factor 5)
- MCM5 (minichromosome maintenance complex component 5)
- NETO2 (neuropilin and tolloid like 2)
- GSAP (gamma-secretase activating protein)
- SPR (sepiapterin reductase)
- NIP7 (nucleolar pre-rRNA processing protein NIP7)
- ATF1 (activating transcription factor 1)
- SUV39H1 (SUV39H1 histone lysine methyltransferase)
- ZHX2 (zinc fingers and homeoboxes 2)
- KRT6A (keratin 6A)
- SPARC (secreted protein acidic and cysteine rich)
- COL5A2 (collagen type V alpha 2 chain)
- TIMM13 (translocase of inner mitochondrial membrane 13)
- DNAJA3 (DnaJ heat shock protein family (Hsp40) member A3)
- KRT14 (keratin 14)
- NOP2 (NOP2 nucleolar protein)
- FKBP11 (FKBP prolyl isomerase 11)
- MFAP5 (microfibril associated protein 5)
- MOK (MOK protein kinase)
- TYMS (thymidylate synthetase)
- EMG1 (EMG1 N1-specific pseudouridine methyltransferase)
- ZNF512B (zinc finger protein 512B)
- KEAP1 (kelch like ECH associated protein 1)
- JADE2 (jade family PHD finger 2)
- KRT17 (keratin 17)
- NFKBIA (NFKB inhibitor alpha)
- UTP14A (UTP14A small subunit processome component)
- CA2 (carbonic anhydrase 2)
